Gene set: Genes Up-Regulated In iSPNs Of 3 Mon HdhQ111 Vs HdhQ20 PMID32681824
Species: Mus musculus
Database: Enrichr library HDSigDB Mouse 2021
Study: PMID:32681824
Set type: gene signatures collected for Huntington's disease research
Resource: https://www.hdinhd.org/

Genes (12):
Ablim1 Aloxe3 Banp Cpne8 Eno4 Exd2 Kdm8 Matn2 Otx1 Phactr2 Plekha7 Tfcp2l1
